Organism: Homo sapiens
Source: Harmonizome dataset Tahoe Therapeutics Tahoe 100M Perturbation Atlas
Set type: drug perturbation
Association: gene-drug perturbation associations by differential expression of gene following drug perturbation
Measurement: gene expression by RNA-seq

Increased expression (100):
- STC1 (stanniocalcin 1)
- ENO1 (enolase 1)
- CD44 (CD44 molecule (IN blood group))
- SERPINE1 (serpin family E member 1)
- PLOD2 (procollagen-lysine,2-oxoglutarate 5-dioxygenase 2)
- VEGFA (vascular endothelial growth factor A)
- PKM (pyruvate kinase M1/2)
- DCBLD2 (discoidin, CUB and LCCL domain containing 2)
- SMAD3 (SMAD family member 3)
- ANGPTL4 (angiopoietin like 4)
- HNRNPA2B1 (heterogeneous nuclear ribonucleoprotein A2/B1)
- HSP90AB1 (heat shock protein 90 alpha family class B member 1)
- COL6A2 (collagen type VI alpha 2 chain)
- GBE1 (1,4-alpha-glucan branching enzyme 1)
- OGT (O-linked N-acetylglucosamine (GlcNAc) transferase)
- HIVEP2 (HIVEP zinc finger 2)
- SPTBN1 (spectrin beta, non-erythrocytic 1)
- ZBTB38 (zinc finger and BTB domain containing 38)
- NRIP1 (nuclear receptor interacting protein 1)
- LDHA (lactate dehydrogenase A)
- PPP1R15A (protein phosphatase 1 regulatory subunit 15A)
- ITGB1 (integrin subunit beta 1)
- ASPH (aspartate beta-hydroxylase)
- MYH9 (myosin heavy chain 9)
- TGM2 (transglutaminase 2)
- FAT1 (FAT atypical cadherin 1)
- HUWE1 (HECT, UBA and WWE domain containing E3 ubiquitin protein ligase 1)
- MT2A (metallothionein 2A)
- SVIL (supervillin)
- EIF2AK2 (eukaryotic translation initiation factor 2 alpha kinase 2)
- NAV2 (neuron navigator 2)
- WWTR1 (WW domain containing transcription regulator 1)
- BNIP3L (BCL2 interacting protein 3 like)
- HDAC9 (histone deacetylase 9)
- CALR (calreticulin)
- HIF1A (hypoxia inducible factor 1 subunit alpha)
- PLEKHA4 (pleckstrin homology domain containing A4)
- RUNX1 (RUNX family transcription factor 1)
- IFI44L (interferon induced protein 44 like)
- GOLGB1 (golgin B1)
- HSP90AA1 (heat shock protein 90 alpha family class A member 1)
- APP (amyloid beta precursor protein)
- BHLHE40 (basic helix-loop-helix family member e40)
- EEF2 (eukaryotic translation elongation factor 2)
- MYO1B (myosin IB)
- NFATC2 (nuclear factor of activated T cells 2)
- USP9X (ubiquitin specific peptidase 9 X-linked)
- FTH1 (ferritin heavy chain 1)
- RPS17 (ribosomal protein S17)
- ARRDC3 (arrestin domain containing 3)
- MMP2 (matrix metallopeptidase 2)
- STAT1 (signal transducer and activator of transcription 1)
- CTNNB1 (catenin beta 1)
- TOP1 (DNA topoisomerase I)
- RPS12 (ribosomal protein S12)
- ATP13A3 (ATPase 13A3)
- VMP1 (vacuole membrane protein 1)
- RPS3 (ribosomal protein S3)
- AKAP12 (A-kinase anchoring protein 12)
- KCNMA1 (potassium calcium-activated channel subfamily M alpha 1)
- ATP2B1 (ATPase plasma membrane Ca2+ transporting 1)
- SPTAN1 (spectrin alpha, non-erythrocytic 1)
- GLS2 (glutaminase 2)
- DST (dystonin)
- FNDC3A (fibronectin type III domain containing 3A)
- PABPC1 (poly(A) binding protein cytoplasmic 1)
- APLP2 (amyloid beta precursor like protein 2)
- LAMC1 (laminin subunit gamma 1)
- DSCAM (DS cell adhesion molecule)
- HSPA8 (heat shock protein family A (Hsp70) member 8)
- ERRFI1 (ERBB receptor feedback inhibitor 1)
- IFI44 (interferon induced protein 44)
- IFI6 (interferon alpha inducible protein 6)
- OPTN (optineurin)
- SAMD9 (sterile alpha motif domain containing 9)
- TMEM132D (transmembrane protein 132D)
- H1-0 (H1.0 linker histone)
- LHFPL2 (LHFPL tetraspan subfamily member 2)
- KYNU (kynureninase)
- UBA6 (ubiquitin like modifier activating enzyme 6)
- SRRM2 (serine/arginine repetitive matrix 2)
- NR3C1 (nuclear receptor subfamily 3 group C member 1)
- TPM3 (tropomyosin 3)
- MAP4K4 (mitogen-activated protein kinase kinase kinase kinase 4)
- ELL2 (elongation factor for RNA polymerase II 2)
- YEATS2 (YEATS domain containing 2)
- FLNB (filamin B)
- NOTCH2 (notch receptor 2)
- HIVEP3 (HIVEP zinc finger 3)
- MMAB (metabolism of cobalamin associated B)
- PCM1 (pericentriolar material 1)
- MACF1 (microtubule actin crosslinking factor 1)
- APCDD1L (APC down-regulated 1 like)
- ACTN4 (actinin alpha 4)
- ESYT2 (extended synaptotagmin 2)
- AFAP1 (actin filament associated protein 1)
- PHC2 (polyhomeotic homolog 2)
- SOD2 (superoxide dismutase 2)
- AGPAT5 (1-acylglycerol-3-phosphate O-acyltransferase 5)
- KTN1 (kinectin 1)

Decreased expression (100):
- COL1A1 (collagen type I alpha 1 chain)
- VIM (vimentin)
- FN1 (fibronectin 1)
- COL1A2 (collagen type I alpha 2 chain)
- HLA-B (major histocompatibility complex, class I, B)
- CDH13 (cadherin 13)
- TIMP3 (TIMP metallopeptidase inhibitor 3)
- ZMYND8 (zinc finger MYND-type containing 8)
- ZEB1 (zinc finger E-box binding homeobox 1)
- TMSB10 (thymosin beta 10)
- AGAP1 (ArfGAP with GTPase domain, ankyrin repeat and PH domain 1)
- COL6A1 (collagen type VI alpha 1 chain)
- P4HA2 (prolyl 4-hydroxylase subunit alpha 2)
- ARL4C (ARF like GTPase 4C)
- RRBP1 (ribosome binding protein 1)
- TPM4 (tropomyosin 4)
- PSD3 (pleckstrin and Sec7 domain containing 3)
- GNAS (GNAS complex locus)
- HSP90B1 (heat shock protein 90 beta family member 1)
- HLA-C (major histocompatibility complex, class I, C)
- TNNC1 (troponin C1, slow skeletal and cardiac type)
- GAPDH (glyceraldehyde-3-phosphate dehydrogenase)
- PDIA3 (protein disulfide isomerase family A member 3)
- IER3 (immediate early response 3)
- CALU (calumenin)
- RAB7A (RAB7A, member RAS oncogene family)
- TNS3 (tensin 3)
- EGR1 (early growth response 1)
- IGFBP5 (insulin like growth factor binding protein 5)
- ARPC2 (actin related protein 2/3 complex subunit 2)
- PDE4D (phosphodiesterase 4D)
- ACTG1 (actin gamma 1)
- MAML2 (mastermind like transcriptional coactivator 2)
- PTMA (prothymosin alpha)
- DLG1 (discs large MAGUK scaffold protein 1)
- NAV1 (neuron navigator 1)
- TMEM158 (transmembrane protein 158)
- VCAN (versican)
- COL4A2 (collagen type IV alpha 2 chain)
- ITGA1 (integrin subunit alpha 1)
- PTPRG (protein tyrosine phosphatase receptor type G)
- PAPSS2 (3'-phosphoadenosine 5'-phosphosulfate synthase 2)
- CAVIN1 (caveolae associated protein 1)
- ITGA11 (integrin subunit alpha 11)
- COL5A2 (collagen type V alpha 2 chain)
- SLC24A3 (solute carrier family 24 member 3)
- PFKFB4 (6-phosphofructo-2-kinase/fructose-2,6-biphosphatase 4)
- ITPR1 (inositol 1,4,5-trisphosphate receptor type 1)
- RTN4 (reticulon 4)
- CLMP (CXADR like cell adhesion molecule)
- S100A10 (S100 calcium binding protein A10)
- IL1B (interleukin 1 beta)
- RAI14 (retinoic acid induced 14)
- EML5 (EMAP like 5)
- CA12 (carbonic anhydrase 12)
- P4HB (prolyl 4-hydroxylase subunit beta)
- HECW2 (HECT, C2 and WW domain containing E3 ubiquitin protein ligase 2)
- FTL (ferritin light chain)
- RFX8 (regulatory factor X8)
- MX2 (MX dynamin like GTPase 2)
- HS3ST3A1 (heparan sulfate-glucosamine 3-sulfotransferase 3A1)
- COLEC10 (collectin subfamily member 10)
- KCNMB3 (potassium calcium-activated channel subfamily M regulatory beta subunit 3)
- SH3RF3 (SH3 domain containing ring finger 3)
- LOC102724023 (glutamine amidotransferase class 1 domain containing 3B)
- CAPZB (capping actin protein of muscle Z-line subunit beta)
- XAF1 (XIAP associated factor 1)
- NRP1 (neuropilin 1)
- DSTN (destrin, actin depolymerizing factor)
- MAP3K2 (mitogen-activated protein kinase kinase kinase 2)
- LPAR1 (lysophosphatidic acid receptor 1)
- SEMA5A (semaphorin 5A)
- FRMD4A (FERM domain containing 4A)
- MMP12 (matrix metallopeptidase 12)
- SERPINE2 (serpin family E member 2)
- PPIB (peptidylprolyl isomerase B)
- COL7A1 (collagen type VII alpha 1 chain)
- OXR1 (oxidation resistance 1)
- LMNA (lamin A/C)
- GPR173 (G protein-coupled receptor 173)
- BCAT1 (branched chain amino acid transaminase 1)
- SAMHD1 (SAM and HD domain containing deoxynucleoside triphosphate triphosphohydrolase 1)
- TMEM263 (transmembrane protein 263)
- MTSS1 (MTSS I-BAR domain containing 1)
- NREP (neuronal regeneration related protein)
- ADAMTS6 (ADAM metallopeptidase with thrombospondin type 1 motif 6)
- FBXO11 (F-box protein 11)
- PXDN (peroxidasin)
- SPARC (secreted protein acidic and cysteine rich)
- POU2F2 (POU class 2 homeobox 2)
- TMEM165 (transmembrane protein 165)
- F3 (coagulation factor III, tissue factor)
- CADM1 (cell adhesion molecule 1)
- ZNFX1 (zinc finger NFX1-type containing 1)
- S100A6 (S100 calcium binding protein A6)
- BMPR2 (bone morphogenetic protein receptor type 2)
- SLC25A36 (solute carrier family 25 member 36)
- SBF2 (SET binding factor 2)
- RIPOR3 (RIPOR family member 3)
- TPM1 (tropomyosin 1)

Set: Fusidic acid_RPMI-7951
Fusidic acid perturbation in RPMI-7951 cell line (Tahoe Therapeutics)
